UBR4
Homo sapiens, Harmonizome dataset CM4AI KOLF21J CRISPRi Gene Perturbation Atlas

ubiquitin protein ligase E3 component n-recognin 4. The protein encoded by this gene is an E3 ubiquitin-protein ligase that interacts with the retinoblastoma-associated protein in the nucleus and with calcium-bound calmodulin in the cytoplasm. The encoded protein appears to be a cytoskeletal component in the cytoplasm and part of the chromatin scaffold in the nucleus. In addition, this protein is a target of the human papillomavirus type 16 E7 oncoprotein. [provided by RefSeq, Aug 2010] (NCBI Entrez Gene Database, 23352)

Set type: gene perturbation
Association: gene-gene perturbation associations by differential expression of gene A following perturbation of gene B
Measurement: gene expression by RNA-seq

Increased expression (269):
SV2C, NECTIN3, EGFL6, FGF23, GDPD4, ZNF853, NKRF, TAPBPL, TAS2R60, PIP5K1A, BNC1, TMEM229A, ZBTB16, BANK1, SUMO1, ARMC12, TPM2, C12orf42, MYOZ2, ITGA5, RGPD4, SULT6B1, SHCBP1L, MLF1, ZNF563,
DUSP13B, OPTC, SAXO4, VENTX, IZUMO4, H4C12, SLC35F1, SNAI2, KIF1A, NEMF, NME6, TXLNA, AKIRIN1, NOP14, ZNF69, CNOT7, PRAF2, MYBPHL, TM4SF1, SKIC8, TMEM121B, CNTNAP4, TEX46, OSGIN1, TOMM20L,
MYBPC1, SIRPB1, OR10A3, AKR1C2, NXPH4, PPBP, CSRP3, PLEC, HTR6, GNGT2, FGD1, CTRC, SERPINA10, CD19, MOV10, PUM3, PDZD4, OSR2, SLC67A1, SPMIP6, SPMAP2L, KCNMB1, H2BC10, OTUD6A, UBE2U,
CA3, TDRD9, LOC124906892, NUGGC, THSD8, CCT4, H4C5, PRRT1B, OSBPL3, CIMIP3, APP-DT, TKTL1, CFAP157, LRRC56, MUC5B, SULT1A4, SERPINE1, HAL, AWAT2, PRDM7, NHLRC4, DNASE2B, CXCL16, REP15, CCNG2,
OR7C1, ITK, KHDC1L, MYH15, HNF1B, PDE1A, ADIG, RBM44, LGSN, CLEC17A, BARX1, CNTFR, GSS, CCR3, TRMT1, WDR93, HSP90AA1, SLC25A14, TAS2R3, GIPC1, NTRK2, PSPN, CFHR1, GJA9, GJA3,
PDE1B, TMPRSS11F, HMGCLL1, CCDC144A, P2RY8, ZNF99, TFPI, TLE6, GDA, ACSL4, LMNTD1, AK6, HHEX, ECT2L, DPF3, TBX20, RAD23A, BET1, C9orf50, RGS11, OR56A4, CDT1, C11orf96, ARR3, ASTN1,
PCP2, CDHR4, DUOX2, KLF2, KLF4, SLC52A1, DNAJB13, ABCG8, CCDC154, ECM1, PDGFRA, CD177, ACTR10, SCGB1A1, ZMYND15, GABRD, DCAF12L1, WFIKKN2, NGF, BAIAP3, PDCL2, NPFFR1, SLC6A12, MUC16, SLC38A2,
AKR7A3, CYTH4, RAB27B, EFCC1, RAB6A, HLA-G, CDC42EP1, PCDH20, CEND1, SYT5, SH3KBP1, SLC22A31, INSM1, PRSS33, KCNN4, IL19, SEC14L4, PCDH10, SLC31A2, KHDC1, SAMD5, MESP1, NT5DC4, ZNF750, PLD6,
SYNGR4, FCER1G, TMEM217, ALDH1A2, NFE2, R3HDML, MRGPRX3, SPINT4, CACNG3, ASCL3, SERPINC1, CDCP2, UPF3A, PGM5, MMEL1, MSANTD1, DYRK2, HRC, RGPD3, KCNIP3, SYCE3, S100A2, C1R, ATOH1, VCX,
DENND4C, C2orf78, RNF39, RTP3, SLC22A6, PFKFB1, DNAJB7, EIF3F, TRPM8, LAMP3, COL5A3, ATP6V0B, MXD3, C4orf33, OR14A16, LACTB, CYP2C19, ZNF530, FUT5, DDX4, PSORS1C1, LOC730098, ACKR1, TFDP2, LRRC31,
AGBL4, FOXP3, TMPRSS12, FRMPD1, ARGFX, KCNH3, CD8A, NADSYN1, GINS1, CCDC112, NUMA1, NDST1, SRCIN1, PABPC1L, MAD2L2, SPCS2, ORC1, PAWR, CHST8

Decreased expression (165):
SLC26A7, PYDC1, GRK4, PPIL6, COLGALT2, DDX60, CYP4V2, FYTTD1, EXOC8, APBA1, INPPL1, ZNF536, STARD5, DNAJB2, UBR4, MGAT5B, AK9, HAAO, QTMAN, FIBCD1, ABCA2, POGLUT2, C3orf62, H2AC21, BFSP1,
CPXM1, IL6R, C16orf96, PLXNA4, BTBD6, XPA, ITM2B, MCRIP1, DCUN1D1, ADAM23, LHFPL2, GPR143, RCC1, RGPD6, LRRTM1, BRMS1L, PLIN5, ZNF799, SNX5, FBXO6, TMEM198, PIBF1, RALA, MYCT1, VSTM2L,
CORO1C, TNK1, MITF, PCDHB4, ZEB2, MAGEA4, PGAM5, NSMAF, CLVS1, ATP6V1G2, ABCA9, TMEM196, CXCL13, GPX7, MYO5A, TASOR2, SLC22A15, BCLAF3, DHFR2, H2BC17, ZNG1F, C19orf85, CHEK2, LENG9, GPATCH4,
AKAP14, FGF20, SOX8, INHBA, FLT3, SPAG17, THUMPD3, LRWD1, LGALS7B, PIK3C3, TMCO4, TMCO6, C1orf167, ZNF570, AGA-DT, ZNF324, SBSPON, UGDH, IL15, IRGQ, SLC6A11, CDHR1, SALL1, DXO, KLRB1,
BCL6B, MZT2A, FIGNL2, VILL, ACOX2, DTWD1, MSRA, HERC4, KCP, GBX1, ADAP2, ZNF653, ZNF383, IFT43, WDR18, TRMT44, GTF2H3, XIRP2, RBM24, CD200R1, SLC4A3, VSTM5, LMTK2, PHYHIPL, ANGPTL7,
DPH6, GALNT4, ZFP36, SLC25A23, MYRIP, WFDC13, CNDP1, ITIH5, ETV6, HMX2, SPN, ZFP82, IDUA, SGK2, PNMT, LPAR6, MDM2, SLITRK3, SULT2B1, NFAT5, TNFRSF10D, VAPB, LAMP5, CASR, JPH2,
PADI2, RHNO1, ZMIZ2, TM9SF1, RAB3C, SHISA9, GOLGB1, ORC5, ACTMAP, TNS1, TAS2R20, UFC1, PIAS1, DOT1L, ALKAL2
